MTMR3
Homo sapiens, Harmonizome dataset LINCS L1000 CMAP CRISPR Knockout Consensus Signatures

myotubularin related protein 3. This gene encodes a member of the myotubularin dual specificity protein phosphatase gene family. The encoded protein is structurally similar to myotubularin but in addition contains a FYVE domain and an N-terminal PH-GRAM domain. The protein can self-associate and also form heteromers with another myotubularin related protein. The protein binds to phosphoinositide lipids through the PH-GRAM domain, and can hydrolyze phosphatidylinositol(3)-phosphate and phosphatidylinositol(3,5)-biphosphate in vitro. The encoded protein has been observed to have a perinuclear, possibly membrane-bound, distribution in cells, but it has also been found free in the cytoplasm. Multiple transcript variants encoding different isoforms have been found for this gene. [provided by RefSeq, Jul 2008] (NCBI Entrez Gene Database, 8897)

Link: https://ncbi.nlm.nih.gov/gene/8897
Set type: gene perturbation
Association: gene-gene associations by differential expression of gene A following perturbation of gene B
Measurement: gene expression by L1000 assay

Increased expression (249):
GNAS, FIS1, S100P, KRT13, DHRS2, IKBKE, MAGEA3, SFRP1, STXBP2, SERPINA1, MBOAT7, SPRR3, CDH3, COPS7A, BASP1, LRIG1, BRCA1, G6PD, PSCA, MAGEA12, ACTN4, CRISP3, PTCH1, NEAT1, S100A7,
DDR2, DLK1, PITX1, EEF1A2, SYNGR3, HHEX, IGF2BP3, PDAP1, KRT18, SLC25A37, TMPRSS11E, RAD23B, COL6A1, NLRP2, PIK3CD, TAF15, PGD, PRMT1, LOXL2, WASHC4, XPO7, MARCKS, TNNC1, LAPTM4B, HOXC6,
LPIN1, FGFR3, CALML5, ZFAND5, MAGEA1, TFAP2C, MSLN, MYBL2, ZNF185, AP2M1, S100A12, BMP2, PRKCA, TJP2, WNT5A, ZNF512B, DNAJA3, AURKB, CKAP4, CTSB, EFHD2, SPARC, ALDH1A1, ITK, SERPINB4,
RNF167, KPNB1, PBX1, LONP1, CAPZB, AGR2, PDE8B, SEPTIN9, DDX17, ASAP1, MTA1, TGFB1, TACC3, USP11, PKD1P1, UBA1, L1CAM, CAPNS1, ADGRE1, RFTN1, AASS, VCL, RASSF2, NRN1, MSL1,
ARPC1B, GNG11, MARF1, GPI, ODAM, NHERF1, NCAPH, FOXF2, CNN2, FAM50A, TLE4, PLBD1, PKIA, MME, FOXE1, PLTP, TIMM13, CAD, SNRPB, RHCG, RRP12, HOPX, TBL1X, RRBP1, MID1IP1,
CST3, KRT15, PLPP2, ALDOA, GOLGA8A, AKR1B10, EEF2, PRPF8, TNS3, WDR1, R3HDM4, OAZ1, TNFSF4, PFN2, NAA15, HMG20B, ROBO1, SF3B3, MCM2, SLC25A6, SPRR2B, CLU, NPIPA1, COL4A5, LY6D,
CYTH1, PDGFRA, FPGS, KRT7, PRKCSH, SCD5, LRRC17, MS4A3, LIG1, TWF2, SLC6A8, EIF4A1, KLF2, USP13, ANXA6, ADISSP, PASK, PCBP2, TFF1, DLST, CDC34, CLCA2, COL6A2, TACSTD2, APOBEC3B,
TPI1, ZYX, MTMR1, TCIM, FBL, H1-10, SPINK5, FBN2, GPR171, SETD5, PHB2, POU4F1, U2AF1, RAD23A, BCAP31, LOXL1, EPAS1, TPTE, C3, LOX, NBEAL2, RBM38, GLG1, LYST, PRDX2,
AP3D1, IARS2, HSP90AA1, TSPAN5, SLC38A10, FAM13A, FABP7, LIMCH1, FLNA, SOX11, FCN1, FABP4, DICER1, IL32, SGK1, FZD2, GNB2, MSX1, DGKZ, ATP1A1, ANKRD11, KIF20A, VCP, GPC3, HMGA1,
MKNK2, UTRN, ENTPD4, BHLHE41, PTPRM, EPHX3, UBL3, TBC1D2B, XPC, ESF1, CTDNEP1, WDR45B, TMEM255A, GYS1, RNPEP, NIBAN1, SERPINB3, XIC, BMP7, GTSE1, SRRM2, UBE2I, PSAP, COL1A1

Decreased expression (249):
SSBP2 HS2ST1 IFI6 MX1 CYP1B1 H2AC6 SCGB1D2 LSM5 SPRED2 H2BC5 AKR1C3 PROM1 IFIT1 NAT1 AZGP1 CRYAB ADIRF ALDH7A1 AGTR1 RAPGEF5 NREP IPO13 FCGR2B PLIN2 PTGS2
SCGB2A2 AOC1 TUBB2A SCRG1 IFI44 TSPAN7 CFB CEACAM1 MRPS30 TIMM22 TDO2 CA12 HDAC9 INHBA IFI27 APOD CLEC3B ST6GALNAC5 AAMDC TMEM126B SPRY1 CEP15 FEM1C H1-2 ACAA2
SERPINE2 NPEPL1 H2BC12 UCHL1 CCNA1 DEPTOR KLK5 GJA1 VEGFA MGP B3GNT2 POSTN RCBTB2 ALOX5 MT1M RCAN1 STK38L GSTM3 ZDHHC6 LGALS4 SOX9 FST TFDP2 COMP PLAAT3
CASP1 LPAR6 IFIT3 TMSB15A PTP4A1 PLAAT4 ID4 HBB GLUL YWHAH FAR2 HSPA2 MBD1 TPD52L1 IRF7 TIMP3 DNAJB9 MZB1 PKP2 CXCL3 PIP NAV3 CNN3 MAOA RTN1
MRPL48 TGFBI TXNDC9 RARRES2 ITPRID2 IFI44L GLUD1 RIDA RTP4 ITM2A RARRES1 SUPV3L1 PID1 RLN2 MT1G PLGRKT WT1 PHACTR1 COX7A1 CD1E GPR183 PTK2B ACSL4 KCTD12 SAT1
MT1E NT5E SYBU ZNF415 CLDN3 NUPR1 REG1A TM4SF1 GMFB BTG1 SH3GLB1 ZCCHC10 NME5 SLC39A8 KCTD14 EVI2A CD1B NNAT CDKN1B CPM H2BC9 RND3 CASP10 DDAH1 MT1X
PECR ITGA4 LAMP3 UTP11 CRIP1 HSD17B12 KLHDC2 GRB7 H2AC25 C21orf91 PCK1 RAB40B PON3 IGFBP5 CHRNA3 ADGRF5 IFIT5 GLO1 LIMK2 CCL20 MPHOSPH6 CHI3L1 SPON1 MRS2 RAMP1
BTK CPB1 RPS4Y1 TTC39A C1GALT1 DNAJC12 KLF10 RUBCNL INHBB FBXO3 CSNK1G3 AGPAT5 ZNF124 SELENOP MT1H UBE2L6 MYO1B PTHLH PBLD IFIH1 FXYD2 NEFM KMO ETV5 PAPSS2
DUSP5 IRF9 ASS1 CP H2AC8 TRIB2 AREG STEAP1 RTN2 AMH HOXD1 RNF5 PLEKHF2 SERPINF1 RNASE6 SCG5 GAS6 PPT1 FRZB CLEC2B IER5 ATP2B1 AP3S1 GPX7 TSN
NFATC3 SPRY2 ACAT1 GALC LYVE1 GATA6 RNASE1 SCN3A DLEU1 ZNF329 ARID4A LRRC42 GUCY1B1 ARTN ARHGAP29 REC8 HSD11B2 ELN METTL5 MT1HL1 TRIM8 H2AC14 SAR1B PDGFD
